CRCGN015_MCF10A.WT.HP_24H:O08
Homo sapiens, Harmonizome dataset Carcinogenome Chemical Perturbation Carcinogenicity Signatures

indometacin 33.2 um perturbation at 24 h in MCF10A.WT.HP (Carcinogenome)

Set type: small molecule perturbation
Association: gene-small molecule perturbation associations by differential expression of gene following small molecule perturbation
Measurement: gene expression by L1000 assay

Increased expression (72):
- ABCC5 (ATP binding cassette subfamily C member 5)
- TLR4 (toll like receptor 4)
- CASP2 (caspase 2)
- CIAO3 (cytosolic iron-sulfur assembly component 3)
- P4HTM (prolyl 4-hydroxylase, transmembrane)
- TBX2 (T-box transcription factor 2)
- ADAM17 (ADAM metallopeptidase domain 17)
- CYBB (cytochrome b-245 beta chain)
- SQOR (sulfide quinone oxidoreductase)
- SMAD2 (SMAD family member 2)
- C5AR1 (complement C5a receptor 1)
- SSR3 (signal sequence receptor subunit 3)
- LILRA6 (leukocyte immunoglobulin like receptor A6)
- MDM4 (MDM4 regulator of p53)
- SNCA (synuclein alpha)
- AGO4 (argonaute RISC component 4)
- TOR1A (torsin family 1 member A)
- FCN1 (ficolin 1)
- AGPS (alkylglycerone phosphate synthase)
- FKBP5 (FKBP prolyl isomerase 5)
- RIPOR1 (RHO family interacting cell polarization regulator 1)
- UCKL1 (uridine-cytidine kinase 1 like 1)
- MAPK14 (mitogen-activated protein kinase 14)
- APBB1IP (amyloid beta precursor protein binding family B member 1 interacting protein)
- WDFY3 (WD repeat and FYVE domain containing 3)
- CR1 (complement C3b/C4b receptor 1 (Knops blood group))
- PPP3R1 (protein phosphatase 3 regulatory subunit B, alpha)
- AZU1 (azurocidin 1)
- PCNX1 (pecanex 1)
- FUT4 (fucosyltransferase 4)
- FCGR3B (Fc gamma receptor IIIb)
- HP1BP3 (heterochromatin protein 1 binding protein 3)
- HMOX1 (heme oxygenase 1)
- TCN2 (transcobalamin 2)
- STK17B (serine/threonine kinase 17b)
- FXYD2 (FXYD domain containing ion transport regulator 2)
- SH2D1A (SH2 domain containing 1A)
- MOB1A (MOB kinase activator 1A)
- RAB28 (RAB28, member RAS oncogene family)
- CSGALNACT2 (chondroitin sulfate N-acetylgalactosaminyltransferase 2)
- PELI2 (pellino E3 ubiquitin protein ligase family member 2)
- ZNF451 (zinc finger protein 451)
- PILRA (paired immunoglobin like type 2 receptor alpha)
- RBBP8 (RB binding protein 8, endonuclease)
- TWSG1 (twisted gastrulation BMP signaling modulator 1)
- IRAK3 (interleukin 1 receptor associated kinase 3)
- MAFB (MAF bZIP transcription factor B)
- CCR1 (C-C motif chemokine receptor 1)
- SCCPDH (saccharopine dehydrogenase (putative))
- THRAP3 (thyroid hormone receptor associated protein 3)
- VCAN (versican)
- NCF2 (neutrophil cytosolic factor 2)
- PKN1 (protein kinase N1)
- BCCIP (BRCA2 and CDKN1A interacting protein)
- CFP (complement factor properdin)
- CRLF3 (cytokine receptor like factor 3)
- PLXDC2 (plexin domain containing 2)
- OSTF1 (osteoclast stimulating factor 1)
- CLEC11A (C-type lectin domain containing 11A)
- MAP3K1 (mitogen-activated protein kinase kinase kinase 1)
- ADA2 (adenosine deaminase 2)
- ATP8B4 (ATPase phospholipid transporting 8B4 (putative))
- DENND2D (DENN domain containing 2D)
- GGNBP2 (gametogenetin binding protein 2)
- TLR2 (toll like receptor 2)
- TLR8 (toll like receptor 8)
- RCN3 (reticulocalbin 3)
- CUEDC2 (CUE domain containing 2)
- ST8SIA4 (ST8 alpha-N-acetyl-neuraminide alpha-2,8-sialyltransferase 4)
- MAP3K2 (mitogen-activated protein kinase kinase kinase 2)
- POU4F1 (POU class 4 homeobox 1)
- OLFML2B (olfactomedin like 2B)

Decreased expression (54):
- DNAJA3 (DnaJ heat shock protein family (Hsp40) member A3)
- NPDC1 (neural proliferation, differentiation and control 1)
- PPIC (peptidylprolyl isomerase C)
- HSPA8 (heat shock protein family A (Hsp70) member 8)
- TES (testin LIM domain protein)
- TIMP1 (TIMP metallopeptidase inhibitor 1)
- UFM1 (ubiquitin fold modifier 1)
- TUBA4A (tubulin alpha 4a)
- CREG1 (cellular repressor of E1A stimulated genes 1)
- CANT1 (calcium activated nucleotidase 1)
- CAB39 (calcium binding protein 39)
- HOXB13 (homeobox B13)
- CDC37 (cell division cycle 37, HSP90 cochaperone)
- SDF4 (stromal cell derived factor 4)
- SCYL3 (SCY1 like pseudokinase 3)
- ABHD17A (abhydrolase domain containing 17A, depalmitoylase)
- SEC24C (SEC24 homolog C, COPII component)
- GDF15 (growth differentiation factor 15)
- POLR2E (RNA polymerase II, I and III subunit E)
- ATAD3A (ATPase family AAA domain containing 3A)
- PAM16 (presequence translocase associated motor 16)
- RASL12 (RAS like family 12)
- RCC1L (RCC1 like)
- LMO1 (LIM domain only 1)
- CCDC86 (coiled-coil domain containing 86)
- DDX19A (DEAD-box helicase 19A)
- TSC22D1 (TSC22 domain family member 1)
- BRMS1L (BRMS1 like transcriptional repressor)
- HOXC13 (homeobox C13)
- CDC34 (cell division cycle 34, ubiquitin conjugating enzyme)
- FAM110D (family with sequence similarity 110 member D)
- HMG20B (high mobility group 20B)
- PRCP (prolylcarboxypeptidase)
- SOD3 (superoxide dismutase 3)
- MUL1 (mitochondrial E3 ubiquitin protein ligase 1)
- FAM8A1 (family with sequence similarity 8 member A1)
- PFN1 (profilin 1)
- ZNF593 (zinc finger protein 593)
- PACSIN2 (protein kinase C and casein kinase substrate in neurons 2)
- BST2 (bone marrow stromal cell antigen 2)
- ARHGEF26 (Rho guanine nucleotide exchange factor 26)
- MED15 (mediator complex subunit 15)
- SELE (selectin E)
- PLCD1 (phospholipase C delta 1)
- HMOX2 (heme oxygenase 2)
- QSOX1 (quiescin sulfhydryl oxidase 1)
- CDKN2B (cyclin dependent kinase inhibitor 2B)
- KRT14 (keratin 14)
- MYDGF (myeloid derived growth factor)
- LMO3 (LIM domain only 3)
- SLC7A2 (solute carrier family 7 member 2)
- METTL22 (methyltransferase 22, Kin17 lysine)
- DLK1 (delta like non-canonical Notch ligand 1)
- SNAP29 (synaptosome associated protein 29)
